Gene set: CPC013 NPC 24H-mls-0315871.0001-10.0
Species: Homo sapiens
Database: Enrichr library LINCS L1000 Chem Pert
Set type: genes differentially expressed after treatment with a drug or compound
Resource: https://clue.io/

Up-regulated or higher (71):
PKLR, FOSL1, INF2, PTMA, CD4, CTSE, ACAA2, TCF3, ING1, PDE4DIP, PIGH, TJAP1, MBNL1, CCND2, NCAPD3, ERAP1, GUF1, OTOF, RREB1, DNMT1, CLDN15, IL16, HTR5A, TBX2, C2CD2,
AKAP13, PYROXD1, IL22RA1, RBMS1, MLEC, NPAS2, NASP, PMAIP1, CGGBP1, ASB4, COL4A3, SRC, WSB1, RBPMS, PPP1R14B, ATRAID, FOXM1, IFNA10, CEP76, CYP1A2, ERG28, COPZ1, IGHM, SNRPD3, NPEPL1,
KCNMA1, ITGA2B, NUDT9, KDM4B, HUS1, CHGA, ADAMTS8, MAP7D3, SFRP1, CDC42EP4, BEX4, ADCY9, FBLN2, ARHGEF12, ASIC2, ZC3H7B, PPIL2, EZH2, DUSP6, CDH3, ZWINT

Down-regulated or lower (47):
ADAR, ADCK2, ADCY2, ADGRB1, ARHGAP35, ATF4, ATP2A3, BAHD1, BBX, BTC, C6orf62, CALR, CCDC81, CENPN, CETN3, CIAO3, COL11A1, CPNE6, DEPDC5, DHRS9, ESS2, FZD1, GOLPH3L, GPRASP3, GYG2,
HNRNPL, HOXB8, ITGB3, KEAP1, LINC00574, MAPKAPK5, NALF2, NPBWR2, NR2F6, NUP188, PMP22, PMPCA, PNLIPRP2, PPIB, RARB, RETREG2, ST3GAL6, TBC1D9, TGFBR2, ZBTB3, ZNF395, ZNF862
